CRCGN014_HEPG2_24H:M12
Homo sapiens, Harmonizome dataset Carcinogenome Chemical Perturbation Carcinogenicity Signatures

2-(4-amino-2-nitroanilino)ethanol 21.3 um perturbation at 24 h in HEPG2 (Carcinogenome)

Set type: small molecule perturbation
Association: gene-small molecule perturbation associations by differential expression of gene following small molecule perturbation
Measurement: gene expression by L1000 assay

Increased expression (17):
ST3GAL5, MYLK, HERC6, CXCL2, PNKP, DYNLT3, NR3C1, NOTCH1, SQOR, PCDHB11, IKZF1, SLC27A3, IKBKE, SRC, HLA-DRA, NMU, SFTPB

Decreased expression (17):
- PCNA (proliferating cell nuclear antigen)
- CTSD (cathepsin D)
- KDM3A (lysine demethylase 3A)
- DNM1L (dynamin 1L)
- IARS2 (isoleucyl-tRNA synthetase 2, mitochondrial)
- RPS4Y1 (ribosomal protein S4 Y-linked 1)
- CD320 (CD320 molecule)
- NUP85 (nucleoporin 85)
- PKIG (cAMP-dependent protein kinase inhibitor gamma)
- SNX11 (sorting nexin 11)
- TLR4 (toll like receptor 4)
- VAT1 (vesicle amine transport 1)
- YTHDF1 (YTH N6-methyladenosine RNA binding protein F1)
- DHRS7B (dehydrogenase/reductase 7B)
- DNAJB6 (DnaJ heat shock protein family (Hsp40) member B6)
- CCNB2 (cyclin B2)
- CNDP2 (carnosine dipeptidase 2)
